# multiple sclerosis DOID-2377 human GSE21942 sample 743

Organism: Homo sapiens
Source: Enrichr library Disease Perturbations from GEO
Set type: genes differentially expressed in disease samples or models against controls
Resource: http://www.ncbi.nlm.nih.gov/geo/

Up-regulated or higher (301):
ABHD17A, ADD3, ANP32E, ANXA1, APOBEC3C, ARHGAP15, ARHGDIB, ARL4C, ARPC3, ARRDC3, ATP2B1-AS1, ATP5ME, BANK1, BASP1, BCL2A1, BIN2, BTF3, BTG1, BTN3A2, BTN3A3, C12orf75, C3AR1, C5AR1, CALM1, CALR,
CAP1, CARD16, CASP1, CCL3, CCL4, CCL5, CCND3, CCNI, CD160, CD2, CD24, CD37, CD3E, CD52, CD69, CD74, CD79A, CD81, CD8A, CDC42, CDK5RAP3, CLC, CLEC2B, CLIC1, CMC1,
CMTM6, CSF2RB, CSTA, CTR9, CXCR2, CXCR4, CYFIP2, CYTIP, DCAF6, DDIT4, DDX39A, DDX5, DEFA3, DEK, DENND4B, DNAJC1, DUSP1, EEF1B2, EFHD2, EGR1, EIF1, EIF3A, EIF3D, EIF3E, EIF3H,
EIF3M, EIF4G2, ELF1, EOMES, ETS1, EVI2B, EVL, FBL, FBXL5, FCER1A, FCGR3A, FCMR, FGFBP2, FLNA, FOS, GABARAP, GBP5, GIMAP4, GIMAP7, GMFG, GNAI2, GNLY, GOLGA8H, GPR171, GPR183,
GPR65, GPSM3, GTF3A, GZMA, GZMH, H3-3B, HBA1, HBB, HERPUD2, HLA-A, HLA-DMB, HLA-DQB1, HLA-E, HMGN1, HMGN2, HMGN3, HNRNPA2B1, HNRNPA3, HNRNPDL, HNRNPH1, HNRNPK, HOPX, HSD17B11, IAH1, ID2,
ID2B, IER2, IFI16, IFIT1, IFITM1, IFITM2, IL2RG, IL32, IL7R, IRF2, IRF8, ITGAL, ITGB2-AS1, ITM2A, KLF6, KLRB1, KLRC1, KLRD1, KLRF1, KLRK1, KMT2E, KPNB1, LIMD2, LITAF, LOC100131564,
LOC100133583, LOC100134445, LOC100505937, LOC728825, LSP1, LTF, MALAT1, MCL1, MKNK2, MMADHC, MNDA, MRPS21, MS4A1, MSN, MT-ATP6, MT-ND2, MT-ND4, MYL12A, MYL12B, MYO1F, MYO1G, MYOM2, NACA4P, NAMPT, NBPF10,
NBPF11, NBPF15, NEAT1, NFKBIA, NFKBIZ, NKG7, NLRC5, NMI, NOTCH2NLA, NRGN, NSA2, NT5C3A, NXF1, P2RX5, P2RY8, PABPC3, PEDS1-UBE2V1, PF4, PHB2, PI4KAP1, PILRB, PIP4K2A, PKD1P1, PKM, PNN,
PNRC1, POLR3GL, POM121C, PPP1CC, PRF1, PSMG2, PTP4A2, PTPN6, PTPRO, PYHIN1, RAN, RASAL3, RBMS1, RGS18, RGS2, RNF166, RNF44, RPL11, RPL13AP6, RPL17, RPL18, RPL19, RPL21, RPL22, RPL26,
RPL27, RPL29, RPL36, RPL36A, RPL36AL, RPL37, RPL39, RPL5, RPL6, RPL7, RPL7A, RPL8, RPL9, RPS13, RPS14P3, RPS15, RPS15A, RPS24, RPS25, RPS26, RPS27A, RPS3, RPS7, RPSA, RSL24D1,
RTN4, RTRAF, RUNX3, SASH3, SCO2, SELENOF, SELL, SEPTIN7, SERINC1, SF3B1, SGK1, SLC7A7, SMAP2, SNRPD2, SPCS1, SRGN, SRP9, SRSF2, SRSF5, STK17A, SUN2, SYTL1, TAOK3, TARP, TBC1D10C,
TCL1A, TDP2, TGFB1, TGFBR3, TKT, TMC8, TNFAIP3, TOMM20, TOMM7, TRIM22, TSC22D3, UBA2, UBP1, UCP2, UQCRB, WAC, WASH7P, WASHC2C, YWHAQ, ZAP70, ZFP36, ZFP36L2, ZNF600, ZNF91, ZRANB2,
ZYX

Down-regulated or lower (299):
NOP53 YBX1 PGRMC1 SNHG6 APOBEC3A RNF13 USP3 SUMO2 UQCRH GLUD1 RPN1 RPL13A S100A11 TRBV27 LST1 SERPINA1 EIF2S3 HLA-DRB4 CD55 HLA-DRB5 SSR4 CD99 LUZP6 SH3BGRL3 STARD7
B2M TUBB1 TSPO HLA-DMA LTA4H RPS18 RSRP1 RPS28 ADAR GABARAPL2 ACTB SIDT2 CALM2 HEXB ATP5MJ IER5 PPIA HCLS1 H2AC6 PSMB4 PRDX1 CDIPT TGFBI RPS27 C16orf54
LNPEP PLBD1 GLIPR1 ACTG1 ITGB2 CEBPB MORF4L1 FOLR1 ATP5MC3 COX6C PGK1 S100A9 S100A4 RPS11 MFSD1 NPC2 TLR8 SETD1B IQGAP2 RPA1 ANXA2 CST3 RPL32 GGTA1P HSPA8
EEF1D F13A1 CA2 QPCT TIMP1 SNX18 CSDE1 MT-CO1 OST4 ATM RAC2 S100A12 TMEM176A SATB1 PRKAR1A RNASE2 S100A8 GNG11 H3P6 CCR7 CORO1C IRF2BPL EMP3 RNASEK NPTN
CLK1 PRELID1 CCZ1 GPX1 ENO1 TRBC1 TAGLN2 IFNGR1 RNASE6 RPS3A GLRX PDZK1IP1 SERINC5 HLA-DQA1 RPS21 TXNIP TPT1 FTH1P5 COXFA4 TXNDC5 MT-CO2 DDX11L2 RPLP0 LY96 TMEM123
DUSP6 IQGAP1 ATP6V0D1 EEF1A1 CTSS HLA-DRB1 IRF9 LDHA YWHAB GLIPR2 DYNLL1 TLR2 HSPA1A RPL23 RPS19 YBX3 COX8A MOB1B KCTD12 MIF LGALS3 RPL37A COTL1 FTL LGALS2
TYROBP PTTG1IP IGKC CDC42SE2 CTSB TENT5C SAMHD1 DDX3X TRAJ17 ATP5MC2 FGL2 COX5B ATP6AP2 HLA-DRA HLA-G EMB CAPZA2 ETFA RAB8A GDI2 ACTBP9 APLP2 PPIB S100A10 YWHAG
UBA52 MYL6 SLC40A1 LAMTOR4 WSB1 PRAG1 HLA-DPA1 PRKAR2B ASAH1 LAMP1 RPL34 ARPC1B CAB39 CCR2 MMD LOC100510692 PSAP LILRB1 PF4V1 ARPC4 RPL23A NDUFS5 LGALS1 SRP14 RPL30
SNN TMSB10 CSK CPVL BNIP3L MBNL1 ADA2 DDOST C1orf162 ANXA5 WARS1 RPLP2 SLC38A2 SLC25A5 PRDX5 RPS8 CYAT1 TCF7 PRDX6 RPS2 DMXL2 MRFAP1 ATP6V1B2 CXCL5 RPS5
FCN1 PPP1CA MS4A7 HBD LRRC25 HSPA1B DPYSL2 ITM2B PECAM1 UQCR10 HLA-DRB3 IFI30 CTSH VIM GNS VAMP8 EXOC1 ALDOA ITGA4 DBI IGHG2 FTH1 RPL41 ARPC2 CD93
RPS9 DICER1 RNF11 CRIP1 RPLP1 SMCO4 PFN1 PLSCR1 RPL10A TMEM176B RPL28 ARL6IP1 AIF1 RACK1 HCK MS4A6A ARHGEF18 FAU LAP3 EIF5A NONO RPL4 LCP1 SDCBP TMSB4X
POLR2J PGAM1 ATP5F1A PARK7 MPEG1 RHOA CYBB MT-ND6 IGK TRMT112 BEX3 RPL13 HLA-C YWHAZ JCHAIN MT-ND3 HLA-B POLR2J2 GAPDH VCAN MAFB OAZ1 CYBA FCER1G

Study: GSE21942
